Organism: Homo sapiens
Source: Enrichr library LINCS L1000 Chem Pert
Set type: genes differentially expressed after treatment with a drug or compound
Resource: https://clue.io/

Up-regulated or higher (67):
ADRA1A, ALDH6A1, ANXA7, APOBEC3A, ARHGDIA, ARID5B, ATF4, AURKA, BTN3A2, C11orf71, CASP10, CCDC25, CCDC59, CD80, CES2, CHD3, CHD4, CYP1A2, CYTH1, DBP, DNAJA2, DSP, ELK4, EPS8, GATA3,
GNAT1, GRM5, H2BC8, HADHA, HS6ST1, HTR3A, IL16, ITGB3, JMJD7, KLHL20, LAP3, LEPR, LGI1, LRRC15, MCM3, NMT1, NPAS2, NPBWR2, NR2F6, OR7C1, P2RY2, PDIA5, PMP22, PMPCA, PNLIPRP2,
PRCP, PSRC1, PTPRO, RAB11B, RAB11FIP2, RARB, REEP4, SLCO5A1, SMYD3, SOX11, ST3GAL6, TIPARP, TLE6, TRIM13, WIPF2, WNT7A, WSB2

Down-regulated or lower (75):
- ABHD2 (abhydrolase domain containing 2, acylglycerol lipase)
- ADGRE5 (adhesion G protein-coupled receptor E5)
- ADK (adenosine kinase)
- ALDH3A2 (aldehyde dehydrogenase 3 family member A2)
- ALDH3B1 (aldehyde dehydrogenase 3 family member B1)
- ANAPC5 (anaphase promoting complex subunit 5)
- ANKRA2 (ankyrin repeat family A member 2)
- AOAH (acyloxyacyl hydrolase)
- ARHGAP33 (Rho GTPase activating protein 33)
- ARHGAP35 (Rho GTPase activating protein 35)
- ATP6V0A1 (ATPase H+ transporting V0 subunit a1)
- BHLHE40 (basic helix-loop-helix family member e40)
- BRAP (BRCA1 associated protein)
- BRD3OS (BRD3 opposite strand)
- CARMIL1 (capping protein regulator and myosin 1 linker 1)
- CBR3 (carbonyl reductase 3)
- CCHCR1 (coiled-coil alpha-helical rod protein 1)
- CD164 (CD164 molecule)
- CD24 (CD24 molecule)
- CDH17 (cadherin 17)
- CGREF1 (cell growth regulator with EF-hand domain 1)
- CHD8 (chromodomain helicase DNA binding protein 8)
- CIAO1 (cytosolic iron-sulfur assembly component 1)
- CLDN7 (claudin 7)
- CNOT6 (CCR4-NOT transcription complex subunit 6)
- COMMD8 (COMM domain containing 8)
- CORO1A (coronin 1A)
- CPNE6 (copine 6)
- CREBL2 (cAMP responsive element binding protein like 2)
- CRIPT (CXXC repeat containing interactor of PDZ3 domain)
- CTTN (cortactin)
- DENR (density regulated re-initiation and release factor)
- DMAC2 (distal membrane arm assembly component 2)
- DNAH6 (dynein axonemal heavy chain 6)
- DPT (dermatopontin)
- EAF2 (ELL associated factor 2)
- EN1 (engrailed homeobox 1)
- FAM120A (family with sequence similarity 120 member A)
- FASTKD5 (FASTK mitochondrial RNA regulator 5)
- FBLN1 (fibulin 1)
- FOXM1 (forkhead box M1)
- GLRX (glutaredoxin)
- GRN (granulin precursor)
- GTF3C2 (general transcription factor IIIC subunit 2)
- HDGFL3 (HDGF like 3)
- HFE (homeostatic iron regulator)
- IGFBP6 (insulin like growth factor binding protein 6)
- INHBE (inhibin subunit beta E)
- ITGB5 (integrin subunit beta 5)
- ITGB6 (integrin subunit beta 6)
- ITPR1 (inositol 1,4,5-trisphosphate receptor type 1)
- KRT16 (keratin 16)
- MPC2 (mitochondrial pyruvate carrier 2)
- NFIL3 (nuclear factor, interleukin 3 regulated)
- NFX1 (nuclear transcription factor, X-box binding 1)
- NR2E3 (nuclear receptor subfamily 2 group E member 3)
- NRCAM (neuronal cell adhesion molecule)
- NRXN3 (neurexin 3)
- NSUN6 (NOP2/Sun RNA methyltransferase 6)
- ODR4 (odr-4 GPCR localization factor homolog)
- PAN2 (poly(A) specific ribonuclease subunit PAN2)
- PLSCR2 (phospholipid scramblase 2)
- PVALB (parvalbumin)
- PVR (PVR cell adhesion molecule)
- RFPL2 (ret finger protein like 2)
- SLC29A1 (solute carrier family 29 member 1 (Augustine blood group))
- SLC37A4 (solute carrier family 37 member 4)
- SOD2 (superoxide dismutase 2)
- SRC (SRC proto-oncogene, non-receptor tyrosine kinase)
- SRGN (serglycin)
- TBC1D1 (TBC1 domain family member 1)
- TBC1D9B (TBC1 domain family member 9B)
- TFAP2A (transcription factor AP-2 alpha)
- ZMIZ1 (zinc finger MIZ-type containing 1)
- ZNF821 (zinc finger protein 821)

Gene list: CPC001 HCC515 6H-fluticasone propionate-10.0
